Organism: Homo sapiens
Source: CM4AI KOLF21J CRISPRi Gene Perturbation Atlas, Harmonizome

Up-regulated genes (234):
FYB1 OTOF HBG2 GPR176 SLC5A7 RGS21 EDN1 NELFA ZNF518B C8orf90 TCN1 PRPH PURG ARHGAP31 C2orf66 LMX1B CPA4 WNT7B SCN10A FSHR DUOX2 RCOR1 DPH6 SLC1A5 ARMCX5-GPRASP2
KLLN PRODH2 LOC114841035 GPR83 BHMT TRIM50 ABCC8 IL7R OLAH CPO NEFH ANXA10 P2RY11 NANOS3 ZSWIM9 DNAH12 OASL PFKFB1 DROSHA PCDHGB3 RABGGTA KLK11 TRIM29 FAM177B GDPD3
SLC2A5 SLC30A4 ZC3H11D SERPINA10 RASL10A PARM1 SECTM1 FNDC1 ASB18 RHAG PMP2 CRYGB DUSP28 SH3TC2 CASQ2 APPL2 ENO2 DUSP26 CDKN2A GIMAP4 COPZ2 TMEM275 OSTC NRAP CXorf65
MYBPHL CD300LG CPLX3 CLXN C1orf146 BPIFA2 OR4D10 BMP5 OLFML2B ATP12A IL17D AREG LOC124903233 IL24 TDP2 RHOXF2 SCGB3A1 TMEM39A VIPR1 GRAMD4 NES OR2A12 CHI3L2 APOL6 PYDC1
OR5B2 HKDC1 NPPA TPBGL METTL21C EDAR TAS2R13 PPP1R3G POU2AF1 PLCH2 H2AC4 PLEK2 KRTAP5-5 HCN3 OTOP2 DGCR6 SERPINA6 HGD CEACAM16 PLA2G12B OR1D2 CLEC6A LRRC71 FBXO47 IFT81
SCN2B UTP20 WFDC10B ANGEL2 RFX6 MEP1A MCAM MR1 UBE2U SST TMEM121 ZNF703 KCNH3 SPTSSB NCR3 ALG10B ASCC1 ADAP2 MINAR2 IFT54 VSIG2 SCPPPQ1 DNAJC22 GBP6 TMPRSS11A
MOBP YJEFN3 FAM25C ABHD12 MACROD1 OR52K1 F9 GPR33 OR56B1 PLCH1 ITPKA TNFRSF19 DLX2 SLC28A2 NEURL3 OR51I1 ICAM2 PIGZ GP1BA C6 SERINC4 PCYOX1L ALPG ITGB2 TCP11X1
GAD2 RNASE9 SLC5A4 TBC1D10C TNKS TMCO2 PIK3R6 POF1B TMOD4 CHST5 TTBK1 NUP88 C11orf52 CAPN9 TOGARAM2 HMGCS2 ZC3H11B ASTN2 IL5 SPANXN4 AGTR1 ZACN NSF DUSP10 KIAA1755
OR56A4 TAL2 KDM6A MYOC PITX2 PRG2 GJA10 BCLAF1 SYNGR4 RNF113B UBE2G1 CFAP97D1 TRPV3 RPA4 CCL5 H1-5 FAM180A GLTPD2 TAT MS4A6E CILP FAM135B GCM1 FAM221B C19orf85
SMLR1 ANKS3 ITGA8 KCNJ4 RHBDL3 LRRC31 EVPLL CARD16 IL36R

Silenced gene: TOR1B
